# BRD-K93123848_RAF 265_HCC515_24_h_0.12_um

Organism: Homo sapiens
Source: Harmonizome dataset LINCS L1000 CMAP Signatures of Differentially Expressed Genes for Small Molecules
Set type: small molecule perturbation
Association: gene-small molecule associations by differential expression of gene following small molecule perturbation
Measurement: gene expression by L1000 assay

Increased expression (54):
EVI2A, NNMT, PYCR1, ARMCX6, LY96, HMOX1, MAPT, AARS1, EIF1AY, S100A14, SLC7A11, HSD17B11, SOX9, ABAT, CYB561, PSMD10, TPP1, NEBL, ASNS, KLF2, CTSD, STC2, RAPGEF2, SNHG32, ALCAM,
AGR2, WIPI1, RBM3, PIP4K2A, MARCHF8, OXA1L, ALDH2, TRIM8, MTHFD2, UFM1, F2RL1, MLPH, ARHGEF2, CRIP1, TIMM17B, TPD52L1, TMEM14B, PDLIM5, PHGDH, FGFR2, CHST15, DDX42, LRBA, ARMCX3, RRAGD,
FHL1, IDS, NPY, DRAM1

Decreased expression (45):
1060P11.3, ANXA4, APOBEC3B, ASPM, ATAD2, C3, C7, CCDC86, CCL20, CD36, CDK1, CSRP2, CTSH, CXCL14, DBF4, DTL, EZH2, FABP7, GINS1, HLA-DQA1, HLA-DRB1, HOXB7, HSPD1, IGL, IGLL3P,
IRF8, KIF14, MGLL, NCAPG, NELL2, NREP, OPN3, PCDH7, RAD51AP1, S100A9, SERPINB2, SERPINF1, SHCBP1, SKP2, SNX10, SPDL1, TOP2A, TRIP13, VLDLR, XIST
